Organism: Homo sapiens
Source: CM4AI KOLF21J CRISPRi Gene Perturbation Atlas, Harmonizome

Up-regulated genes (263):
ERVV-1, C2orf72, OR2AG1, CD84, TMEM130, ELOVL2, PRG4, TIPE3, TNFRSF12A, LGALS4, PARVG, GMFG, TSPAN19, ASCL5, ZNF398, ST6GALNAC2, CXCR5, CD86, ARMC12, PCDH8, COL11A2, ZNF7, NIPAL4, PTGDR, AMN,
DCDC2C, XCL1, LOC122526780, CYP2A13, NAPA, SEMA6A, SNAI2, CLEC3A, PTPRG, ADAM18, TREH, AKR1B15, NNMT, CCDC125, ZNF616, HPR, PTAFR, PLEKHA8, RGS16, TRHR, IDO2, SPACA7, SDS, CIMIP2C, HMX2,
UPK1A, ENTPD8, SACM1L, NR1I2, CIMAP2, LGALS3BP, DEFB134, FBXO2, SERHL2, NPAP1, AQP10, PLAAT3, SPDYE16, ARHGDIG, SCNN1G, MBOAT4, ARSF, VIT, REP15, COL1A1, WNK4, RASSF10, ODF1, EPB41L2, PLCD4,
SHBG, ETV3L, OR52A5, THUMPD2, PPP1R18, ECT2, OR14A2, UST, LRRC70, SIK1, TPTE2, SPAG6, DTHD1, SLIT3, HRG, SLC38A3, PARG, LRG1, LHX4, OVOL1, SIX4, ROM1, FZD1, FAT3, UNC93A,
ENPP7, GOLGA8Q, DMP1, GJB4, ZNF740, ARHGAP30, IL36R, MYCBP2, ABCA9, ABCB11, HMGCS2, AJM1, MEIS1, HSD17B1, ELOA2, MST1R, LYG1, SLC46A3, EXPH5, SLC23A3, HPCA, ALPG, OR5P3, CCDC159, UNC45B,
LBHD1, SHD, SIGLEC15, DPF3, SLC22A13, GAL, FXYD3, LAMB4, HIVEP2, SPOCK3, CMSS1, ZNF589, THPO, IGLL1, NOTUM, ASTL, IGFBP7, DARS1, REEP1, TMEM150A, PRDM8, PNLDC1, SPACA1, PASD1, SCRT2,
CDR2, NLRC4, LURAP1L, ATP8B1, PLEKHG1, EEF1AKMT3, OR2A25, CFAP107, CCZ1B, SOX4, LARS2, GLYATL3, CPLANE2, SLC35D3, CD5, CLEC7A, EMC10, KCNJ9, TIGIT, TMEM191C, APP, SHC3, PPRC1, H4C14, CCR9,
PIGU, KLHL35, CCL15, PLA2G10, ZNF835, WNT7A, IL17B, MSX2, DRC1, MS4A15, ELOVL3, RGS11, SMIM38, NR0B1, HTR2C, HCLS1, PHKG2, CLVS2, STAP1, TBX6, MUSK, OR52E5, PDE6G, CNP, LPXN,
TGM3, DEF8, HORMAD2, SPMAP1, RASGRP3, RTP4, PTGS2, ERP44, MYO1A, DAO, NOXO1, SERPINE2, SOHLH2, UPF3B, CCL26, GPR61, LCP2, ABCC9, MSMP, HEMGN, RFPL3, JARID2, TIGD7, MET, CFAP157,
PSD2, SLC6A1, GOLGA6A, C11orf42, PWWP2A, NOTCH2NLB, MRTFB, MYO7A, AVP, PABPC1L2A, SFTPB, EXOC1, CCDC152, CNTN6, SIX2, NOSIP, USP50, HS1BP3, PPP1R3G, RASD1, PIK3C3, CD6, SLC22A4, JAML, ADRB1,
IMPG1, NRGN, GASK1A, OGFOD2, TBKBP1, C10orf90, SLC6A7, CACNA2D3, OR8H1, ZMPSTE24, DNAH12, CLMB, TCEAL3

Silenced gene: NRBP1
